Organism: Homo sapiens
Source: Enrichr library LINCS L1000 Chem Pert
Set type: genes differentially expressed after treatment with a drug or compound
Resource: https://clue.io/

Up-regulated or higher (117):
- GPX3 (glutathione peroxidase 3)
- MFAP5 (microfibril associated protein 5)
- NDRG1 (N-myc downstream regulated 1)
- BECN1 (beclin 1)
- HDAC6 (histone deacetylase 6)
- SIDT2 (SID1 transmembrane family member 2)
- HERPUD1 (homocysteine inducible ER protein with ubiquitin like domain 1)
- MAOA (monoamine oxidase A)
- CCNG2 (cyclin G2)
- NNMT (nicotinamide N-methyltransferase)
- NHERF1 (NHERF family PDZ scaffold protein 1)
- HSD17B11 (hydroxysteroid 17-beta dehydrogenase 11)
- BEX1 (brain expressed X-linked 1)
- CDKN1B (cyclin dependent kinase inhibitor 1B)
- MAF (MAF bZIP transcription factor)
- CXCL14 (C-X-C motif chemokine ligand 14)
- GPNMB (glycoprotein nmb)
- SULT1A2 (sulfotransferase family 1A member 2)
- ABHD4 (abhydrolase domain containing 4, N-acyl phospholipase B)
- DCT (dopachrome tautomerase)
- WDTC1 (WD and tetratricopeptide repeats 1)
- DEFB1 (defensin beta 1)
- H1-2 (H1.2 linker histone, cluster member)
- GOLGA8H (golgin A8 family member H)
- EFNA1 (ephrin A1)
- BSG (basigin (Ok blood group))
- PRUNE2 (prune homolog 2 with BCH domain)
- BEX3 (brain expressed X-linked 3)
- HSPB8 (heat shock protein family B (small) member 8)
- SLC34A2 (solute carrier family 34 member 2)
- SDCBP (syndecan binding protein)
- PLEKHB1 (pleckstrin homology domain containing B1)
- HOOK2 (hook microtubule tethering protein 2)
- H2AC6 (H2A clustered histone 6)
- PNRC1 (proline rich nuclear receptor coactivator 1)
- CHI3L2 (chitinase 3 like 2)
- CLEC3B (C-type lectin domain family 3 member B)
- BCL3 (BCL3 transcription coactivator)
- PINK1 (PTEN induced kinase 1)
- PLK1 (polo like kinase 1)
- ACKR3 (atypical chemokine receptor 3)
- AK1 (adenylate kinase 1)
- GABARAPL1 (GABA type A receptor associated protein like 1)
- ASCL1 (achaete-scute family bHLH transcription factor 1)
- LGMN (legumain)
- TICAM1 (TIR domain containing adaptor molecule 1)
- MVP (major vault protein)
- AURKA (aurora kinase A)
- H2BC5 (H2B clustered histone 5)
- SLC4A4 (solute carrier family 4 member 4)
- TMT1A (thiol methyltransferase 1A)
- TUBA1A (tubulin alpha 1a)
- PNMA2 (PNMA family member 2)
- PDCD4 (programmed cell death 4)
- GPM6B (glycoprotein M6B)
- IGLV2-23 (immunoglobulin lambda variable 2-23)
- MKNK2 (MAPK interacting serine/threonine kinase 2)
- KCNJ15 (potassium inwardly rectifying channel subfamily J member 15)
- FOXO4 (forkhead box O4)
- P4HA2 (prolyl 4-hydroxylase subunit alpha 2)
- SLPI (secretory leukocyte peptidase inhibitor)
- SCPEP1 (serine carboxypeptidase 1)
- CTSV (cathepsin V)
- KIF20A (kinesin family member 20A)
- HTATIP2 (HIV-1 Tat interactive protein 2)
- YKT6 (YKT6 vesicular SNARE protein)
- KAZN (kazrin, periplakin interacting protein)
- PLS3 (plastin 3)
- DAZAP2 (DAZ associated protein 2)
- TAX1BP1 (Tax1 binding protein 1)
- HMG20B (high mobility group 20B)
- TENT5A (terminal nucleotidyltransferase 5A)
- EPHX1 (epoxide hydrolase 1)
- KRT7 (keratin 7)
- COX6C (cytochrome c oxidase subunit 6C)
- ERBB3 (erb-b2 receptor tyrosine kinase 3)
- TTC39A (tetratricopeptide repeat domain 39A)
- NPC2 (NPC intracellular cholesterol transporter 2)
- PDZK1IP1 (PDZK1 interacting protein 1)
- KLHL24 (kelch like family member 24)
- CELF2 (CUGBP Elav-like family member 2)
- FBLN2 (fibulin 2)
- GSN (gelsolin)
- FAM117A (family with sequence similarity 117 member A)
- IFI27 (interferon alpha inducible protein 27)
- TNIP1 (TNFAIP3 interacting protein 1)
- SULT1A1 (sulfotransferase family 1A member 1)
- CRYAB (crystallin alpha B)
- C1orf115 (chromosome 1 open reading frame 115)
- HMGN3 (high mobility group nucleosomal binding domain 3)
- NR1D2 (nuclear receptor subfamily 1 group D member 2)
- MYO6 (myosin VI)
- RRAGC (Ras related GTP binding C)
- C14orf132 (chromosome 14 open reading frame 132)
- PROM1 (prominin 1)
- SELENOP (selenoprotein P)
- DAPK1 (death associated protein kinase 1)
- TPP1 (tripeptidyl peptidase 1)
- CES2 (carboxylesterase 2)
- VWA5A (von Willebrand factor A domain containing 5A)
- BRD8 (bromodomain containing 8)
- RBP4 (retinol binding protein 4)
- FAM107A (family with sequence similarity 107 member A)
- TNFSF10 (TNF superfamily member 10)
- OGDHL (oxoglutarate dehydrogenase L)
- AOC1 (amine oxidase copper containing 1)
- NFKBIA (NFKB inhibitor alpha)
- STXBP1 (syntaxin binding protein 1)
- CHRDL1 (chordin like 1)
- SOX4 (SRY-box transcription factor 4)
- GPX4 (glutathione peroxidase 4)
- KCNJ16 (potassium inwardly rectifying channel subfamily J member 16)
- ABAT (4-aminobutyrate aminotransferase)
- ZDHHC11 (zDHHC palmitoyltransferase 11)
- ASS1 (argininosuccinate synthase 1)
- STXBP2 (syntaxin binding protein 2)
- CDH3 (cadherin 3)

Down-regulated or lower (87):
- ARF6 (ARF GTPase 6)
- PUS7 (pseudouridine synthase 7)
- HBB (hemoglobin subunit beta)
- TGFBR2 (transforming growth factor beta receptor 2)
- PNP (purine nucleoside phosphorylase)
- NOC3L (NOC3 like DNA replication regulator)
- NME1 (NME/NM23 nucleoside diphosphate kinase 1)
- CXCL11 (C-X-C motif chemokine ligand 11)
- MCM6 (minichromosome maintenance complex component 6)
- COL6A3 (collagen type VI alpha 3 chain)
- TFRC (transferrin receptor)
- NR2F1 (nuclear receptor subfamily 2 group F member 1)
- DUSP2 (dual specificity phosphatase 2)
- PHLDA1 (pleckstrin homology like domain family A member 1)
- CDK1 (cyclin dependent kinase 1)
- NME4 (NME/NM23 nucleoside diphosphate kinase 4)
- EIF4E (eukaryotic translation initiation factor 4E)
- S100P (S100 calcium binding protein P)
- MRPL3 (mitochondrial ribosomal protein L3)
- APOC1 (apolipoprotein C1)
- SRSF7 (serine and arginine rich splicing factor 7)
- STEAP1 (STEAP family member 1)
- C1QBP (complement C1q binding protein)
- PPRC1 (PPARG related coactivator 1)
- CCNE2 (cyclin E2)
- CDC6 (cell division cycle 6)
- SOCS2 (suppressor of cytokine signaling 2)
- RRP15 (ribosomal RNA processing 15 homolog)
- DDX21 (DExD-box helicase 21)
- AMIGO2 (adhesion molecule with Ig like domain 2)
- MDK (midkine)
- RPL10 (ribosomal protein L10)
- NOLC1 (nucleolar and coiled-body phosphoprotein 1)
- LYZ (lysozyme)
- FABP5 (fatty acid binding protein 5)
- DKK1 (dickkopf Wnt signaling pathway inhibitor 1)
- CD52 (CD52 molecule)
- PLAT (plasminogen activator, tissue type)
- ODC1 (ornithine decarboxylase 1)
- CDC25A (cell division cycle 25A)
- RRM2 (ribonucleotide reductase regulatory subunit M2)
- EDNRA (endothelin receptor type A)
- TM4SF1 (transmembrane 4 L six family member 1)
- DTL (denticleless E3 ubiquitin protein ligase adapter)
- NOP16 (NOP16 nucleolar protein)
- CALD1 (caldesmon 1)
- ZWINT (ZW10 interacting kinetochore protein)
- EIF4A1 (eukaryotic translation initiation factor 4A1)
- CD200 (CD200 molecule)
- CCDC86 (coiled-coil domain containing 86)
- MYC (MYC proto-oncogene, bHLH transcription factor)
- IFITM3 (interferon induced transmembrane protein 3)
- RGS4 (regulator of G protein signaling 4)
- EXOSC2 (exosome component 2)
- SPRY1 (sprouty RTK signaling antagonist 1)
- IER3 (immediate early response 3)
- PHLDA2 (pleckstrin homology like domain family A member 2)
- POLE2 (DNA polymerase epsilon 2, accessory subunit)
- EPHA2 (EPH receptor A2)
- NT5E (5'-nucleotidase ecto)
- TMEM158 (transmembrane protein 158)
- SRM (spermidine synthase)
- MMP9 (matrix metallopeptidase 9)
- IGFBP2 (insulin like growth factor binding protein 2)
- DUSP6 (dual specificity phosphatase 6)
- CDCA4 (cell division cycle associated 4)
- SPRR3 (small proline rich protein 3)
- OGFOD1 (2-oxoglutarate and iron dependent oxygenase domain containing 1)
- AADAC (arylacetamide deacetylase)
- RGS2 (regulator of G protein signaling 2)
- FOSL1 (FOS like 1, AP-1 transcription factor subunit)
- RPP40 (ribonuclease P/MRP subunit p40)
- RRS1 (regulator of ribosome synthesis 1)
- SLC29A1 (solute carrier family 29 member 1 (Augustine blood group))
- COL11A1 (collagen type XI alpha 1 chain)
- S100A8 (S100 calcium binding protein A8)
- TRIB2 (tribbles pseudokinase 2)
- COL10A1 (collagen type X alpha 1 chain)
- CDK4 (cyclin dependent kinase 4)
- MAFF (MAF bZIP transcription factor F)
- SRGN (serglycin)
- PPARG (peroxisome proliferator activated receptor gamma)
- MRTO4 (MRT4 homolog, ribosome maturation factor)
- DNAJC9 (DnaJ heat shock protein family (Hsp40) member C9)
- SLC20A1 (solute carrier family 20 member 1)
- CDH11 (cadherin 11)
- COL5A2 (collagen type V alpha 2 chain)

Gene set: LJP006 HT29 24H-AZD-7762-10
